Gene list: biperiden-4684
Species: Homo sapiens
Database: Harmonizome dataset CMAP Signatures of Differentially Expressed Genes for Small Molecules
Set type: small molecule perturbation
Association: gene-small molecule associations by differential expression of gene following small molecule perturbation
Measurement: gene expression by microarray

Increased expression (100):
- ABCC3 (ATP binding cassette subfamily C member 3)
- ADAM11 (ADAM metallopeptidase domain 11)
- ADARB1 (adenosine deaminase RNA specific B1)
- ADD2 (adducin 2)
- APC (APC regulator of Wnt signaling pathway)
- ASCL1 (achaete-scute family bHLH transcription factor 1)
- ATP10B (ATPase phospholipid transporting 10B (putative))
- ATP2B4 (ATPase plasma membrane Ca2+ transporting 4)
- ATP2C2 (ATPase secretory pathway Ca2+ transporting 2)
- CADM4 (cell adhesion molecule 4)
- CHM (CHM Rab escort protein)
- CHRNA3 (cholinergic receptor nicotinic alpha 3 subunit)
- CNNM2 (cyclin and CBS domain divalent metal cation transport mediator 2)
- COPE (coat protein complex I subunit epsilon)
- CTAGE1 (cutaneous T cell lymphoma-associated antigen 1)
- CUL3 (cullin 3)
- CXCR4 (C-X-C motif chemokine receptor 4)
- DCT (dopachrome tautomerase)
- DOCK10 (dedicator of cytokinesis 10)
- DPYSL4 (dihydropyrimidinase like 4)
- DRC3 (dynein regulatory complex subunit 3)
- EPHA7 (EPH receptor A7)
- ETV1 (ETS variant transcription factor 1)
- EZH1 (enhancer of zeste 1 polycomb repressive complex 2 subunit)
- FBRS (fibrosin)
- FBXO22 (F-box protein 22)
- FGG (fibrinogen gamma chain)
- FLT4 (fms related receptor tyrosine kinase 4)
- FRK (fyn related Src family tyrosine kinase)
- GAD2 (glutamate decarboxylase 2)
- GGA2 (golgi associated, gamma adaptin ear containing, ARF binding protein 2)
- GLB1L (galactosidase beta 1 like)
- HCRTR2 (hypocretin receptor 2)
- HIC2 (HIC ZBTB transcriptional repressor 2)
- HIRA (histone cell cycle regulator)
- HLA-DMB (major histocompatibility complex, class II, DM beta)
- HNF1B (HNF1 homeobox B)
- HSP90B1 (heat shock protein 90 beta family member 1)
- IKZF1 (IKAROS family zinc finger 1)
- IL11 (interleukin 11)
- IMPG1 (interphotoreceptor matrix proteoglycan 1)
- IRX5 (iroquois homeobox 5)
- KCNJ13 (potassium inwardly rectifying channel subfamily J member 13)
- KCNJ5 (potassium inwardly rectifying channel subfamily J member 5)
- KIR2DS1 (killer cell immunoglobulin like receptor, two Ig domains and short cytoplasmic tail 1)
- LAMC2 (laminin subunit gamma 2)
- LILRA1 (leukocyte immunoglobulin like receptor A1)
- LILRB3 (leukocyte immunoglobulin like receptor B3)
- LLGL1 (LLGL scribble cell polarity complex component 1)
- LRRFIP1 (LRR binding FLII interacting protein 1)
- MINDY2 (MINDY lysine 48 deubiquitinase 2)
- NGDN (neuroguidin)
- OLFM1 (olfactomedin 1)
- OSGIN2 (oxidative stress induced growth inhibitor family member 2)
- PCDHB3 (protocadherin beta 3)
- PCNX1 (pecanex 1)
- PER1 (period circadian regulator 1)
- PIP5K1A (phosphatidylinositol-4-phosphate 5-kinase type 1 alpha)
- PLXNB3 (plexin B3)
- PPP2CB (protein phosphatase 2 catalytic subunit beta)
- PVR (PVR cell adhesion molecule)
- RAB11B (RAB11B, member RAS oncogene family)
- RBM12B (RNA binding motif protein 12B)
- RCHY1 (ring finger and CHY zinc finger domain containing 1)
- RIN3 (Ras and Rab interactor 3)
- RMND5A (required for meiotic nuclear division 5 homolog A)
- RPS14 (ribosomal protein S14)
- RRBP1 (ribosome binding protein 1)
- RS1 (retinoschisin 1)
- RUNX1 (RUNX family transcription factor 1)
- SENP5 (SUMO specific peptidase 5)
- SERPINB3 (serpin family B member 3)
- SLC15A1 (solute carrier family 15 member 1)
- SLC6A9 (solute carrier family 6 member 9)
- SLC9A5 (solute carrier family 9 member A5)
- SNCG (synuclein gamma)
- SPOCK3 (SPARC (osteonectin), cwcv and kazal like domains proteoglycan 3)
- SPRED2 (sprouty related EVH1 domain containing 2)
- SRPK3 (SRSF protein kinase 3)
- STS (steroid sulfatase)
- STX7 (syntaxin 7)
- SYK (spleen associated tyrosine kinase)
- SYMPK (symplekin scaffold protein)
- TAAR5 (trace amine associated receptor 5)
- TBX1 (T-box transcription factor 1)
- TDRD12 (tudor domain containing 12)
- TGFA (transforming growth factor alpha)
- TLE4 (TLE family member 4, transcriptional corepressor)
- TRPC1 (transient receptor potential cation channel subfamily C member 1)
- TUBA3C (tubulin alpha 3c)
- TUT4 (terminal uridylyl transferase 4)
- TYMS (thymidylate synthetase)
- UTP18 (UTP18 small subunit processome component)
- VNN2 (vanin 2)
- WSB1 (WD repeat and SOCS box containing 1)
- YIPF2 (Yip1 domain family member 2)
- YY1 (YY1 transcription factor)
- ZNF140 (zinc finger protein 140)
- ZNF24 (zinc finger protein 24)
- ZNF749 (zinc finger protein 749)

Decreased expression (96):
- A4GALT (alpha 1,4-galactosyltransferase (P1PK blood group))
- ACADS (acyl-CoA dehydrogenase short chain)
- ACE (angiotensin I converting enzyme)
- ARMCX4 (armadillo repeat containing X-linked 4)
- ATP1A3 (ATPase Na+/K+ transporting subunit alpha 3)
- C1R (complement C1r)
- CASS4 (Cas scaffold protein family member 4)
- CCDC85C (coiled-coil domain containing 85C)
- CDADC1 (cytidine and dCMP deaminase domain containing 1)
- CDIPT (CDP-diacylglycerol--inositol 3-phosphatidyltransferase)
- CEL (carboxyl ester lipase)
- CELA2A (chymotrypsin like elastase 2A)
- CHRNA10 (cholinergic receptor nicotinic alpha 10 subunit)
- CLCA1 (chloride channel accessory 1)
- CLDN11 (claudin 11)
- CLDN15 (claudin 15)
- CNTLN (centlein)
- CPPED1 (calcineurin like phosphoesterase domain containing 1)
- CRISP2 (cysteine rich secretory protein 2)
- DENND2D (DENN domain containing 2D)
- DEPTOR (DEP domain containing MTOR interacting protein)
- DUOX2 (dual oxidase 2)
- EPYC (epiphycan)
- EYA3 (EYA transcriptional coactivator and phosphatase 3)
- EYA4 (EYA transcriptional coactivator and phosphatase 4)
- FAM120C (family with sequence similarity 120 member C)
- FAM204A (family with sequence similarity 204 member A)
- FBXO31 (F-box protein 31)
- FOXN2 (forkhead box N2)
- FRMD8 (FERM domain containing 8)
- GABBR1 (gamma-aminobutyric acid type B receptor subunit 1)
- GABRA2 (gamma-aminobutyric acid type A receptor subunit alpha2)
- GPNMB (glycoprotein nmb)
- GPR27 (G protein-coupled receptor 27)
- GUCY1B2 (guanylate cyclase 1 soluble subunit beta 2 (pseudogene))
- H1-3 (H1.3 linker histone, cluster member)
- H3C11 (H3 clustered histone 11)
- HOXA1 (homeobox A1)
- HSPA1L (heat shock protein family A (Hsp70) member 1 like)
- IDI2-AS1 (IDI2 antisense RNA 1)
- IFT140 (intraflagellar transport 140)
- IGFBP1 (insulin like growth factor binding protein 1)
- ITGA10 (integrin subunit alpha 10)
- KRT33A (keratin 33A)
- LIME1 (Lck interacting transmembrane adaptor 1)
- LOC257152
- MCMBP (minichromosome maintenance complex binding protein)
- MNX1 (motor neuron and pancreas homeobox 1)
- MRPL41 (mitochondrial ribosomal protein L41)
- MRPL44 (mitochondrial ribosomal protein L44)
- MTA2 (metastasis associated 1 family member 2)
- MTNAP1 (mitochondrial nucleoid associated protein 1)
- MYH15 (myosin heavy chain 15)
- MYOZ3 (myozenin 3)
- NAG18
- NDP (norrin cystine knot growth factor NDP)
- NFIX (nuclear factor I X)
- NLGN1 (neuroligin 1)
- NPIPB15 (nuclear pore complex interacting protein family member B15)
- NRTN (neurturin)
- NYNRIN (NYN domain and retroviral integrase containing)
- OCA2 (OCA2 melanosomal transmembrane protein)
- OR1G1 (olfactory receptor family 1 subfamily G member 1)
- OR2F1 (olfactory receptor family 2 subfamily F member 1)
- OR7E47P (olfactory receptor family 7 subfamily E member 47 pseudogene)
- PBOV1 (prostate and breast cancer overexpressed 1)
- PCOTH (prostate and testis expressed opposite C1QTNF9B and MIPEP)
- PDK4 (pyruvate dehydrogenase kinase 4)
- PLAAT4 (phospholipase A and acyltransferase 4)
- PLAG1 (PLAG1 zinc finger)
- PMCHL1 (pro-melanin concentrating hormone like 1 (pseudogene))
- PPFIA4 (PPFI scaffold protein A4)
- PRB3 (proline rich protein BstNI subfamily 3)
- PRKG2 (protein kinase cGMP-dependent 2)
- PRPH (peripherin)
- PRR15L (proline rich 15 like)
- PSORS1C1 (psoriasis susceptibility 1 candidate 1)
- RNF126P1 (ring finger protein 126 pseudogene 1)
- SARS2 (seryl-tRNA synthetase 2, mitochondrial)
- SFTPA2 (surfactant protein A2)
- SKI (SKI proto-oncogene)
- SLC18A2 (solute carrier family 18 member A2)
- SLN (sarcolipin)
- SMAD5 (SMAD family member 5)
- STEAP4 (STEAP4 metalloreductase)
- TAF15 (TATA-box binding protein associated factor 15)
- TRPC5 (transient receptor potential cation channel subfamily C member 5)
- TTLL1 (TTL family tubulin polyglutamylase complex subunit L1)
- VGF (VGF nerve growth factor inducible)
- YOD1 (YOD1 deubiquitinase)
- ZBTB22 (zinc finger and BTB domain containing 22)
- ZNF385D (zinc finger protein 385D)
- ZNF480 (zinc finger protein 480)
- ZNF528 (zinc finger protein 528)
- ZNF529 (zinc finger protein 529)
- ZNF671 (zinc finger protein 671)
